# Goserelin (acetate)_SNU-1

Organism: Homo sapiens
Source: Harmonizome dataset Tahoe Therapeutics Tahoe 100M Perturbation Atlas
Set type: drug perturbation
Association: gene-drug perturbation associations by differential expression of gene following drug perturbation
Measurement: gene expression by RNA-seq

Goserelin (acetate) perturbation in SNU-1 cell line (Tahoe Therapeutics)

Increased expression (100):
AHNAK, ADAM10, SCD, PPP3CA, TMSB4X, FLNB, PDE4D, ZEB1, PRELID2, EEF1A1, CRIM1, HSPA8, EZR, VCL, ITGB1, PYGB, TGFBR3, YEATS2, DSCAM, EIF4A2, ZNF608, ANXA1, CNOT6L, NCKAP1, KDM3A,
NPM1, TOP2B, BNIP3L, CAMTA1, HNRNPU, DYNC1H1, PPP1R15A, EIF3A, BNIP3, PPP2R2A, MACF1, NAMPT, CD47, ANKRD36, HDAC9, BMP2K, PICALM, MYCBP2, MATR3, SPATS2L, DST, TPM4, PGK1, CORO1C, FAT1,
MYOF, LPP, DYRK1A, PTPN11, EIF4B, HNRNPA2B1, RLF, MACROD2, H1-4, RAB27B, XRN2, TRPM7, SOX6, EP300, DENND5A, RPL14, SPTBN1, TMEM65, AGAP1, XPO6, PTTG1IP, PRKAG2, STAT1, MEF2A, CRY1,
SF3B1, CDC73, TPR, WAC, CHD1, APP, GBE1, TXNRD1, PHF21A, IQGAP1, RPL4, YAP1, BTAF1, DNAJC5, PTBP2, UBR5, SAMD4A, TLK1, AFDN, MYO5A, TBC1D5, ZNF148, ZNHIT6, FAM13A, CEP95

Decreased expression (100):
- GAPDH (glyceraldehyde-3-phosphate dehydrogenase)
- PTMA (prothymosin alpha)
- CPED1 (cadherin like and PC-esterase domain containing 1)
- PKM (pyruvate kinase M1/2)
- RBMS3 (RNA binding motif single stranded interacting protein 3)
- RPL35A (ribosomal protein L35a)
- PDE4B (phosphodiesterase 4B)
- TPT1 (tumor protein, translationally-controlled 1)
- B3GALT1 (beta-1,3-galactosyltransferase 1)
- RPLP1 (ribosomal protein lateral stalk subunit P1)
- ACTG1 (actin gamma 1)
- HSP90AA1 (heat shock protein 90 alpha family class A member 1)
- RPS8 (ribosomal protein S8)
- HSP90B1 (heat shock protein 90 beta family member 1)
- RPS19 (ribosomal protein S19)
- S100A6 (S100 calcium binding protein A6)
- RPS23 (ribosomal protein S23)
- PFN1 (profilin 1)
- EEF2 (eukaryotic translation elongation factor 2)
- RPL9 (ribosomal protein L9)
- RPL31 (ribosomal protein L31)
- RPS13 (ribosomal protein S13)
- RPS6 (ribosomal protein S6)
- FOXP1 (forkhead box P1)
- RPL12 (ribosomal protein L12)
- PABPC1 (poly(A) binding protein cytoplasmic 1)
- RPL23 (ribosomal protein L23)
- RPLP2 (ribosomal protein lateral stalk subunit P2)
- POTEF (POTE ankyrin domain family member F)
- RPL11 (ribosomal protein L11)
- PHLDA1 (pleckstrin homology like domain family A member 1)
- RPS25 (ribosomal protein S25)
- EGFR (epidermal growth factor receptor)
- TMSB10 (thymosin beta 10)
- RPL19 (ribosomal protein L19)
- RPL32 (ribosomal protein L32)
- INTS6 (integrator complex subunit 6)
- RPL36 (ribosomal protein L36)
- S100A9 (S100 calcium binding protein A9)
- FTL (ferritin light chain)
- RPS11 (ribosomal protein S11)
- ENO2 (enolase 2)
- INPP4B (inositol polyphosphate-4-phosphatase type II B)
- HSPB1 (heat shock protein family B (small) member 1)
- RPL37A (ribosomal protein L37a)
- EIF1 (eukaryotic translation initiation factor 1)
- PRDX2 (peroxiredoxin 2)
- RPL34 (ribosomal protein L34)
- CCND1 (cyclin D1)
- RPLP0 (ribosomal protein lateral stalk subunit P0)
- RPL28 (ribosomal protein L28)
- RPL5 (ribosomal protein L5)
- NFAT5 (nuclear factor of activated T cells 5)
- RPS16 (ribosomal protein S16)
- NFE2L2 (NFE2 like bZIP transcription factor 2)
- RPL13A (ribosomal protein L13a)
- S100A10 (S100 calcium binding protein A10)
- RPS15 (ribosomal protein S15)
- RPL7A (ribosomal protein L7a)
- RPS14 (ribosomal protein S14)
- RPS12 (ribosomal protein S12)
- RPL8 (ribosomal protein L8)
- RPS27A (ribosomal protein S27a)
- RPL27A (ribosomal protein L27a)
- MT2A (metallothionein 2A)
- RPS24 (ribosomal protein S24)
- RPS29 (ribosomal protein S29)
- RPS5 (ribosomal protein S5)
- RPS21 (ribosomal protein S21)
- CACNB4 (calcium voltage-gated channel auxiliary subunit beta 4)
- IFI16 (interferon gamma inducible protein 16)
- DPYD (dihydropyrimidine dehydrogenase)
- RPS20 (ribosomal protein S20)
- B2M (beta-2-microglobulin)
- TNFRSF11B (TNF receptor superfamily member 11b)
- RPS17 (ribosomal protein S17)
- NUCKS1 (nuclear casein kinase and cyclin dependent kinase substrate 1)
- RPS10 (ribosomal protein S10)
- RPL26 (ribosomal protein L26)
- PDE7B (phosphodiesterase 7B)
- GLI3 (GLI family zinc finger 3)
- GCNT1 (glucosaminyl (N-acetyl) transferase 1)
- RPL17-C18orf32 (RPL17-C18orf32 readthrough)
- RACK1 (receptor for activated C kinase 1)
- TUBB4B (tubulin beta 4B class IVb)
- HSPD1 (heat shock protein family D (Hsp60) member 1)
- CYB5B (cytochrome b5 type B)
- SERPINB1 (serpin family B member 1)
- RPL27 (ribosomal protein L27)
- IARS1 (isoleucyl-tRNA synthetase 1)
- NACA (nascent polypeptide associated complex subunit alpha)
- HMGA1 (high mobility group AT-hook 1)
- DLG1 (discs large MAGUK scaffold protein 1)
- RPL38 (ribosomal protein L38)
- RPL30 (ribosomal protein L30)
- RPS27 (ribosomal protein S27)
- ASNS (asparagine synthetase (glutamine-hydrolyzing))
- ARL4C (ARF like GTPase 4C)
- DEK (DEK proto-oncogene)
- RPL35 (ribosomal protein L35)
